Gene list: HEXIM1
Species: Homo sapiens
Database: Harmonizome dataset LINCS L1000 CMAP CRISPR Knockout Consensus Signatures
Description: hexamethylene bis-acetamide inducible 1. Expression of this gene is induced by hexamethylene-bis-acetamide in vascular smooth muscle cells. This gene has no introns. [provided by RefSeq, Jul 2008] (NCBI Entrez Gene Database, 10614)
Link: https://ncbi.nlm.nih.gov/gene/10614
Set type: gene perturbation
Association: gene-gene associations by differential expression of gene A following perturbation of gene B
Measurement: gene expression by L1000 assay

Increased expression (250):
PRKACB, NUSAP1, WT1, GRB7, TIMM9, S100A8, HS2ST1, GUCY2C, AK4, MEIS1, S100A9, CAMK2N1, SUB1, NTS, PPP3CA, MMP12, CA2, DCUN1D4, RLIG1, TFDP1, ADH5, BIRC5, HSD11B1, SRGN, DLGAP5,
FASN, CCNA2, FAM162A, SH3BGRL, NUCKS1, RPIA, PBX1, HNRNPL, CLC, CDKN3, CPS1, CA12, POLE2, CDCA4, ENO2, SSX2IP, CSRP3, EMP3, HMGB2, RARRES1, GINS1, ABHD10, AKR7A2, KIF15, TMT1A,
NRGN, PCK1, ASF1B, ASRGL1, FGFR3, ANP32E, ITGB3BP, HADHA, GREM1, DLK1, HSDL2, CLEC11A, CBR3, PRIM1, NEK2, RPS5, RMI1, TMEM38B, PPBP, G3BP1, NUP37, CYCS, LSM2, MEIS2, MMP9,
EIF4B, CSTA, PF4, SIVA1, ZW10, ACYP1, ANPEP, SLC6A8, RAPSN, PRKCA, THYN1, ALG5, PLGRKT, ICMT, CASP2, UNG, RNASE2, THOC7, ACTN1, CNIH1, THBS1, C1orf174, LMNB1, NEIL3, GNAQ,
MBOAT7, EMILIN1, DCXR, IMPDH2, TFF3, MEN1, PRPS2, COL4A5, HLA-DOB, NUDT21, NCAPG2, CTDSPL, LIG1, RPS6KA5, TMEM63A, TEX30, CDC20, FPGT, SEPHS1, PCNP, SLC22A4, FXN, ADAM28, PRG2, KCNN4,
RGS10, NANOG, HBD, SEC23A, HAL, C2CD5, CHEK1, THAP12, TDP1, PWP1, RSBN1, LGALS13, SLC16A1, PITX3, EFCAB11, OSBPL8, TSEN2, HNRNPA3, GAS1, CPOX, DDX10, FUBP1, KIF20A, NIPSNAP2, TRMT2B,
IGF1, KRT7, PLK1, BNIP3L, S100P, THG1L, MIPEP, HMMR, DAXX, WFDC1, AKR7A3, ATF5, SDHD, ADD3, CFLAR, DLEU1, PECR, DTYMK, PDS5B, SNAI2, ADAMDEC1, TCEA1, CAMP, MCM6, RFNG,
DEFA4, EXTL2, ENOSF1, HPF1, TMX1, H1-10, CDC42, SUCLG2, HAT1, FANCG, HMBS, THY1, P4HA1, LAMP5, GCH1, PTP4A2, GNLY, STAT1, SLC25A37, OIP5, OXCT1, ATP7B, KIFC1, NUTF2, CD2,
DGKZ, MAP3K7, NPRL2, PEX2, LTF, FERMT2, CGRRF1, CMPK1, SELENOF, LYZ, PLEK, FKTN, MTERF3, IFRD2, CHPT1, ZFAND1, DDHD2, IL7, MCM4, CDT1, PDPK1, MYBL1, STOML2, HELLS, KYAT3,
PXMP2, C9orf40, GRAMD1C, GMDS, TNFSF13B, TTC27, HMGB3, DNPH1, LGALS2, TBC1D31, ITM2C, PMS1, PARPBP, PPP3CB, FOXM1, IGFBP4, HMGN4, CZIB, CCNF, ZNF226, DHFR, LARS1, CTSW, MS4A1, TGFB1I1

Decreased expression (250):
UCHL1, TM4SF1, CRYAB, HSPB8, GPX3, CHAC1, MET, TFPI2, TNNC1, BTG2, GPRC5A, EPB41L3, HSPA1A, GNAS, EMP1, TUBB2B, IFI27, CDKN1A, MVP, ATF3, EGR1, FOLR1, MGP, TTC39A, TRIB3,
PMAIP1, PLAAT3, ZIC1, CD55, MIR22HG, XIC, NEU1, P4HA2, S100A11, CYP4B1, HMOX1, GPNMB, CCN2, SASH1, MAP4K4, ARG2, BAG3, LGALS3BP, IFIT1, HSPB1, TENT5A, GADD45A, MYO6, KANK1, BEX1,
ABLIM1, DEPP1, PXDC1, PLEKHM1, NR4A1, CTSA, DNAJB1, AKAP12, FIS1, VGLL4, FGG, DUSP1, BHMT2, RRAGD, THBS4, MX1, TIPARP, LAMP3, GEM, STK26, PLA1A, CEACAM6, EGR2, ADGRF5, GSN,
CITED2, NEDD9, SGK1, MLLT11, LY96, DUSP5, NAV2, RIT1, AK1, RGCC, RBPMS, TRIM22, AKR1C2, HSPA6, NKX2-1, NPTX2, PPP1R15A, MXRA7, MAFB, ADIRF, PLAAT1, ANXA3, PLS3, SWAP70, DYNLL1,
IL1B, TSPAN8, AMOTL2, FLRT3, EFNA1, TNFRSF21, LAMA2, ASNS, ARMCX2, BIK, UPP1, HOPX, WIPI1, YTHDF1, ADAMTS1, AZGP1, GNG11, SIK1, SFTPB, CFI, RARRES2, KCNS3, PLK2, NR4A2, SCEL,
RHOB, SFTPD, ECM1, SPRY1, S100A10, TTN, TIMP2, MAP1LC3B, TMPRSS11E, CCNG2, SH3BGRL3, CD93, CALCA, HECA, GRN, H2BC12, QPCT, FILIP1L, KLF4, FGA, PHLDA1, UTP3, LIMCH1, PPL, TUFT1,
STX3, RGS16, CCN3, COL4A3, JMJD6, IFRD1, CTSL, CUX1, RHBDF1, SLC38A1, A2M, NRCAM, USP47, DOCK9, GPC3, IL32, MYC, H2BC5, ORMDL2, THBD, WNK1, PRSS23, AGT, CLEC2B, TPD52L1,
ACSL1, SLC18A1, RAB11FIP1, SERPINI1, PHACTR2, IL1R2, CSRP2, ATP6V0E1, POLR2D, KCNJ16, ARHGEF7, TRIP6, PELI1, FYN, LPCAT1, ALOX5AP, SERPINB1, PEG10, GPR137B, MALL, SOX11, TMEM243, GLRX, PAPSS2, AGR2,
ABLIM3, AKAP9, SMAD7, SLC19A2, OXA1L, TACC2, C4BPA, EGR3, CD9, PFKFB3, CADM1, IGF2R, ZMAT3, REEP5, WDR26, ACTA1, ATP6AP1, BMP2, TXNDC9, FHL1, YRDC, NPC1, ZNF394, RFTN1, PLXDC1,
CAST, SLC7A5, DNAJB2, TSPAN13, CXCL14, HTATIP2, TGM3, FOSB, PTP4A3, SULT1C2, AKR1B1, GAB2, FAM50A, CEACAM1, AKR1C1, FMO2, CRCT1, SERPINB2, EMCN, ARPC1B, ATP6V1G1, PDK4, PRDX1, CLIC3, RETREG1
